Set: 3d MEF
Species: Rattus norvegicus
Database: Enrichr library TG GATES 2020
Set type: genes differentially expressed in rat or human cells and tissues after a compound
Resource: https://toxico.nibiohn.go.jp/english/

Genes (223):
Hmgcs1, Scly, Klf4, Armc9, Csf1, Cyp2d4, Ethe1, Gucy1b2, C4bpb, Rora, mt-Co1, Slc4a1, Rbfa, Ces1d, Anp32a, Frk, Tm7sf2, Tom1l2, Glyatl2, Aldh5a1, Tinagl1, Cela1, Slc46a1, Cav2, Fitm2,
Ankrd11, Nutf2, Mal2, Stac3, Tsc22d1, Ccl21, Stard10, Rps6ka3, Id2, Vwf, Serpina3m, Steap3, Nim1k, Mgll, Omd, Orm1, Ltbp1, Pik3c2g, Aldh1a1, Slc34a2, Pusl1, Mdh1, Cdh11, Hsd11b2, Abhd3, Rmdn2,
Hycc2, Rnd2, Adam10, Mt2, Ass1, Setd5, Chek1, Hamp, Cib2, Nupr1, Abcb1a, Abca8a, Apoa4, Slco1a6, Cyfip2, Tspyl4, Serpinb1a, Ca3, Hpse, Rsad2, Ptprc, Insig2, Sqor, Gas6, A1cf,
Kng2, Myorg, Gpt, Il7, Cyp26b1, Mcts2, Tubb4a, Abtb3, Gulo, Irak3, Psmb9, Acer2, Crybg2, Il1rn, Per2, Cyp2u1, Smyd2, Il6st, Plxnb1, Lrp3, Foxh1, Ldhd, Nox4, Caprin2, Unc5cl,
Fer1l5, Tp53i11, Slc16a6, S100a9, Poc1b, Fmo1, LOC134484068, Il1r1, Ddhd1, Gpm6a, Irf2bp2, Ccnl2, Aldh1a7, Sds, Tnfaip2, Atp8a1, Coq10a, Mif, Slc13a4, Map7d1, Il11ra1, Klkb1, Gnat1, Klf10, Rcn1,
Xpnpep3, Chi3l1, Stat3, Cxcl1, Pcolce, Cyp17a1, LOC501038, Uqcc6, Hes6, Ahsp, Jam2, Alox15, Trim36, Mfap3, Prxl2b, Phlda3, Wfdc21, Aldh1b1, Inmt, Spsb4, Dsc2, Scd, Gsta3, Crem, Slc4a4,
Fgl1, Dio1, Wnt11, Ifnar2, Ccnd1, Slc39a4, Grtp1, C1S1, Dcn, Rbp7, Gcnt2, Kcnj15, Klf11, Mpeg1, Fasn, Letm1, Mgst3, Gstm2, Lbp, Slc6a6, R3hdm2, Sema4a, Spink1, Cd63, C1rl,
Alas2, Spon2, Pla1a, Cebpd, Cimap1b, St6galnac2, Myo18a, Gjb2, Pklr, Slc44a1, Ivd, Prlr, Znrf1, Pla2g2a, Kif23, Gls2, Msl3l2, Tfr2, LOC100912577, Slc16a13, Elovl6, Jak3, Ppia, Tmem176a, Nrep,
Prelid2, Adipor2, Mturn, LOC102550606, Fan1, Rnpepl1, Fkbp5, Cars2, Sema3c, Adss1, Cry1, Fgfr2, Me1, Ttll7, Atg16l2, Pabpc1l2a, S100a8, Cdc50b, Ugt2b34l1, Prodh1, Pip4p2, Sqle
